Organism: Homo sapiens
Source: Enrichr library RNAseq Automatic GEO Signatures Human
Set type: genes differentially expressed between conditions of a GEO RNA-seq study

Up-regulated or higher (250):
AARD, ABCB10, ABCD3, ABHD17B, AC004057.1, AGO3, ALG10B, ALG13, ALG9, ANAPC13, ANKRD36BP1, AP1S2, AP2A1, AP3M1, AREL1, ARK2N, ARL5B, ARMC10, ASF1A, ATF2, ATF7, ATXN10, BDP1, BET1, BTAF1,
C2CD5, CAB39, CAMSAP2, CAPN7, CCDC82, CCNG2, CCNT2, CD164, CD46, CDC73, CEP162, CEP97, CHAMP1, CHUK, CLDN12, CLEC2D, CLIP4, COL8A1, COMMD10, COMMD8, COX6A1P2, CRIPT, CRLF3, CSDE1, CSNK1G3,
CTD-2021K4.1, CTD-2287O16.1, CTD-2583A14.10, CUL3, CUL5, DCAF1, DCPH1, DCUN1D1, DDX18, DDX50, DLD, DNAJC21, DPY19L1, DUXAP9, EDN1, EIF2AK3, ELMOD2, ELOVL4, ENTPD5, ERI2, ERO1B, ETAA1, EXOC5, FAM133B, FAM171B,
FAM20B, FBXL3, FBXO30, FEM1C, FGF14, GALNT1, GAN, GGPS1, GID8, GNG10, GNPAT, GTPBP8, GXYLT1, H3P6, HACD2, HEATR5B, HECA, HOXA10, HSDL1, HSF2, HSPA14, HYCC2, IGIP, IKZF5, INIP,
INPP5F, IPMK, IREB2, KLHL28, KPNA4, LBR, LCLAT1, LDAH, LIN7C, LINS1, LMAN2L, LRRC40, LRRC57, LZIC, MAN1A2, MANEA, MAP4K3, MAT2B, MBTD1, MICU2, MIER1, MIER3, MIGA1, MOB4, MOCS2,
MOSPD2, MRPL19, MRPS10, MSL2, MTFR1, MTMR9, MYL12B, NAA15, NAA30, NBN, NEGR1, NUDT12, NUFIP2, NXPE3, NXT2, OGA, OMD, OPN3, OSGIN2, OXR1, P4HA1, PAIP2, PARP11, PCGF3, PCM1,
PDHX, PDSS2, PELI1, PGBD3, PGGT1B, PHF10, PLEKHA8, POLR3F, PPP1CB, PPP2R2A, PPP4R2, PRKRA, PRR13P5, PRRG3, PSMD10, PSMD12, PTK2, PXMP2, PYROXD1, RAB18, RAD21, RANBP6, RBM27, RBM8A, RC3H1,
RCN2, REL, RIC1, RLF, RO60, RP11-288E14.2, RP11-447L10.1, RP11-466H18.1, RP11-603J24.9, RPL18AP3, RPP30, RPSA, SCAF11, SCFD1, SCOC, SEC24B, SECISBP2, SFT2D3, SLC25A16, SLC25A24, SLC25A30, SLC35A3, SLC36A4, SLC39A9, SLC67A2,
SLC9A6, SMAD4, SMAD5, SMG1P2, SPPL2A, SPRING1, STK39, STRN, SUCO, TAF9B, TEAD1, TIGAR, TMEM47, TMTC3, TP53INP1, TRAPPC6B, TRIM23, TRIM33, TRIQK, TRMT10A, TRPC1, TSLIG3B, TTC33, TWF1, TXNDC16,
UBE2B, UBE2V2, UBXN2A, UHMK1, VCPKMT, VTA1, ZBTB33, ZBTB34, ZCCHC10, ZDHHC17, ZFC3H1, ZFP1, ZFP30, ZMAT3, ZNF24, ZNF248, ZNF440, ZNF451, ZNF480, ZNF678, ZNF69, ZNF770, ZNF791, ZRANB2, ZYG11B

Down-regulated or lower (250):
ABHD1, ABHD17A, AC090094.1, ACTBP2, ACTG1P9, AGPAT3, AJM1, AKR1B1, AKT1S1, AP1S1, AP2S1, AP5Z1, ARL2, ASMTL, ATF5, ATOX1, ATP5ME, AURKAIP1, BAIAP2, BIN3, BOLA3, BTF3, BUD23, C19orf53, CA12,
CAMTA2, CAPN5, CBX6, CCDC85B, CCS, CD68, CDC37, CFAP91, CHMP2A, CIAO2B, CLEC11A, CLIP2, CLU, CMKLR1, CPE, CRMP1, CSAG1, CTD-2063L20.1, CTD-2410N18.5, CTD-2545G14.7, CUEDC2, CYB5R3, DECR2, DGLUCY, DNAJC4,
DNPH1, DPM2, DRAP1, DVL1, EDF1, EEF1A1P1, EEF1A1P10, EEF1A1P12, EEF1A1P13, EEF1A1P14, EEF1A1P16, EEF1A1P17, EEF1A1P19, EEF1A1P22, EEF1A1P24, EEF1A1P28, EEF1A1P3, EEF1A1P30, EEF1A1P32, EEF1A1P4, EEF1A1P5, EEF1A1P6, EEF1A1P8, EEF1A1P9, EIF1AXP1,
EIF3G, EMP2, ENKD1, ESPNL, FAAP20, FAM156A, FBLN2, FBXW5, FKBP8, FNDC4, FTH1P10, FTH1P12, FTH1P16, FTH1P2, FTH1P20, FTH1P21, FTH1P23, FTH1P3, FTH1P5, FTH1P7, FTH1P8, GALM, GAMT, GNA11, GRHPR,
GTF2F1, HACD4, HDAC10, HELZ2, IFI27L2, IFITM1, IGFBP7, INF2, JADE3, KLHL13, LGALS3BP, LIN37, LRRK1, LSM10, LZTS2, MALSU1, MAPKAPK3, MARK4, MAST2, MAU2, MEA1, MEDAG, MFSD12, MINK1, MLLT6,
MLXIP, MMP17, MOXD1, MPG, MROH1, MRPL51, MRPL55, MRPS24, MT-ATP8, MTCO1P12, MTCO1P2, MTCO1P40, MTCO2P12, MTCO2P2, MTCO3P12, MTND4P35, MTND5P11, NAT14, NDUFA11, NDUFA13, NDUFA3, NDUFB10, NDUFB7, NDUFS6, NDUFS7,
NEDD8, NELFA, NID2, NKIRAS2, NME4, NOP10, NPM1P27, NUDC, OGFR, PACS2, PARP10, PGAP6, PIP5K1C, PITPNM2, PLD2, POLR2F, POLR2J, POLR2L, PPARD, PPP6R1, PRKCSH, PRNP, PRPF31, PRR13, PSMB7,
PSMD3, PTGES2, PTMAP5, RAC1P2, RAP1GAP2, RBMX2, RCN1P2, RFNG, RILPL1, RP11-122G18.7, RP11-343C2.11, RP11-439L8.2, RP11-553P9.1, RP11-624L12.1, RP11-692N5.2, RP11-822E23.6, RPL13AP5, RPL36AL, RPL4P4, RPL7AP6, RPL7P32, RPL7P9, RPLP0P6, RPS26, RPS3AP5,
RPS3AP6, RPTOR, S100A6, SCAND1, SEM1, SEPTIN9, SGSH, SHISA5, SIRT6, SLC10A3, SLC49A3, SLC66A2, SLX9, SNED1, SPAG7, SPATC1L, SUN1, SYNGAP1, TACO1, TAPBPL, TBC1D13, TBCA, TCEA2, TGOLN2, THAP4,
TMA7, TMEM208, TMEM222, TMEM91, TNFRSF1B, TOMM22, TRIP6, TSPAN17, UBALD1, UBBP4, UBXN6, UNC119, USP11, VASN, VPS51, VPS9D1, ZC3H7B, ZFYVE21, ZMIZ1, ZMIZ2, ZNF358, ZNF384, ZNF444, ZNF787, ZNHIT2

Gene set: Integrated Motif Activity Factors GSE104537 4
Study: GSE104537
